Organism: Homo sapiens
Source: Enrichr library LINCS L1000 Chem Pert
Set type: genes differentially expressed after treatment with a drug or compound
Resource: https://clue.io/

Up-regulated or higher (53):
- FAM149B1 (family with sequence similarity 149 member B1)
- CEP76 (centrosomal protein 76)
- DTX2 (deltex E3 ubiquitin ligase 2)
- IPO9 (importin 9)
- SPDL1 (spindle apparatus coiled-coil protein 1)
- PTPRB (protein tyrosine phosphatase receptor type B)
- HOMER2 (homer scaffold protein 2)
- BCKDHB (branched chain keto acid dehydrogenase E1 subunit beta)
- PIGF (phosphatidylinositol glycan anchor biosynthesis class F)
- CEBPZ (CCAAT enhancer binding protein zeta)
- COPZ1 (coat protein complex I subunit zeta 1)
- KDM4A (lysine demethylase 4A)
- HAVCR1 (hepatitis A virus cellular receptor 1)
- CD164 (CD164 molecule)
- CHRNA4 (cholinergic receptor nicotinic alpha 4 subunit)
- KDELR2 (KDEL endoplasmic reticulum protein retention receptor 2)
- GNL3L (G protein nucleolar 3 like)
- MPP3 (MAGUK p55 scaffold protein 3)
- PPP2R5D (protein phosphatase 2 regulatory subunit B'delta)
- BIRC3 (baculoviral IAP repeat containing 3)
- GYG2 (glycogenin 2)
- LDB3 (LIM domain binding 3)
- IFNW1 (interferon omega 1)
- MEIS3P1 (Meis homeobox 3 pseudogene 1)
- TFPI (tissue factor pathway inhibitor)
- RASL10A (RAS like family 10 member A)
- RABEPK (Rab9 effector protein with kelch motifs)
- NALF1 (NALCN channel auxiliary factor 1)
- ALG12 (ALG12 alpha-1,6-mannosyltransferase)
- EI24 (EI24 autophagy associated transmembrane protein)
- PRPF18 (pre-mRNA processing factor 18)
- PPWD1 (peptidylprolyl isomerase domain and WD repeat containing 1)
- PTPN21 (protein tyrosine phosphatase non-receptor type 21)
- JPT2 (Jupiter microtubule associated homolog 2)
- DTNA (dystrobrevin alpha)
- ARF6 (ARF GTPase 6)
- BTD (biotinidase)
- BCLAF1 (BCL2 associated transcription factor 1)
- LGR4 (leucine rich repeat containing G protein-coupled receptor 4)
- IGFBP6 (insulin like growth factor binding protein 6)
- ADAM17 (ADAM metallopeptidase domain 17)
- MEAK7 (MTOR associated protein MEAK7)
- NRXN2 (neurexin 2)
- TANC2 (tetratricopeptide repeat, ankyrin repeat and coiled-coil containing 2)
- OGFOD1 (2-oxoglutarate and iron dependent oxygenase domain containing 1)
- COMMD8 (COMM domain containing 8)
- APOA1 (apolipoprotein A1)
- NBR1 (NBR1 autophagy cargo receptor)
- AKIRIN2-AS1
- DKFZP434A062 (uncharacterized LOC26102)
- NPR1 (natriuretic peptide receptor 1)
- MTMR7 (myotubularin related protein 7)
- ARHGEF10 (Rho guanine nucleotide exchange factor 10)

Down-regulated or lower (67):
- ADAMTS7 (ADAM metallopeptidase with thrombospondin type 1 motif 7)
- ASMT (acetylserotonin O-methyltransferase)
- CYP1A1 (cytochrome P450 family 1 subfamily A member 1)
- TOPBP1 (DNA topoisomerase II binding protein 1)
- CD3G (CD3 gamma subunit of T-cell receptor complex)
- FAM184A (family with sequence similarity 184 member A)
- CASP10 (caspase 10)
- RBM15B (RNA binding motif protein 15B)
- APOC4 (apolipoprotein C4)
- DNAJA2 (DnaJ heat shock protein family (Hsp40) member A2)
- CLEC5A (C-type lectin domain containing 5A)
- CIZ1 (CDKN1A interacting zinc finger protein 1)
- LAGE3 (L antigen family member 3)
- ENPP4 (ectonucleotide pyrophosphatase/phosphodiesterase 4)
- CNOT4 (CCR4-NOT transcription complex subunit 4)
- CES3 (carboxylesterase 3)
- ANKRD36BP2 (ankyrin repeat domain 36B pseudogene 2)
- LSR (lipolysis stimulated lipoprotein receptor)
- RPL39L (ribosomal protein L39 like)
- LRRC41 (leucine rich repeat containing 41)
- KIF14 (kinesin family member 14)
- CEP83 (centrosomal protein 83)
- IQGAP1 (IQ motif containing GTPase activating protein 1)
- CNTN2 (contactin 2)
- GRTP1 (growth hormone regulated TBC protein 1)
- ERBB2 (erb-b2 receptor tyrosine kinase 2)
- ARTN (artemin)
- BRCA2 (BRCA2 DNA repair associated)
- TPD52L2 (TPD52 like 2)
- WNT6 (Wnt family member 6)
- ATP5PF (ATP synthase peripheral stalk subunit F6)
- FAM117A (family with sequence similarity 117 member A)
- ZNF91 (zinc finger protein 91)
- CUL5 (cullin 5)
- ATP2A3 (ATPase sarcoplasmic/endoplasmic reticulum Ca2+ transporting 3)
- ARHGAP35 (Rho GTPase activating protein 35)
- CASKIN2 (CASK interacting protein 2)
- CNTLN (centlein)
- DNAH17 (dynein axonemal heavy chain 17)
- BABAM2 (BRISC and BRCA1 A complex member 2)
- MNAT1 (MNAT1 component of CDK activating kinase)
- CA12 (carbonic anhydrase 12)
- TM9SF3 (transmembrane 9 superfamily member 3)
- ATP7A (ATPase copper transporting alpha)
- NALF2 (NALCN channel auxiliary factor 2)
- CDKN1A (cyclin dependent kinase inhibitor 1A)
- DNTTIP2 (deoxynucleotidyltransferase terminal interacting protein 2)
- AGK (acylglycerol kinase)
- DUSP3 (dual specificity phosphatase 3)
- CLTA (clathrin light chain A)
- ABCD1 (ATP binding cassette subfamily D member 1)
- ASGR2 (asialoglycoprotein receptor 2)
- CALCRL (calcitonin receptor like receptor)
- WIPF2 (WAS/WASL interacting protein family member 2)
- ZNF451 (zinc finger protein 451)
- FAM120A (family with sequence similarity 120 member A)
- CALM1 (calmodulin 1)
- COPB2 (coat protein complex I subunit beta 2)
- RHOV (ras homolog family member V)
- ALDOC (aldolase, fructose-bisphosphate C)
- ALDH3B1 (aldehyde dehydrogenase 3 family member B1)
- CRK (CRK proto-oncogene, adaptor protein)
- KAT6A (lysine acetyltransferase 6A)
- MYL9 (myosin light chain 9)
- GRB14 (growth factor receptor bound protein 14)
- ATP2C1 (ATPase secretory pathway Ca2+ transporting 1)
- RAB27A (RAB27A, member RAS oncogene family)

Gene set: CPC020 MCF7 24H-podofilox-10.0
